# Neratinib (maleate)_NCI-H596

Organism: Homo sapiens
Source: Harmonizome dataset Tahoe Therapeutics Tahoe 100M Perturbation Atlas
Set type: drug perturbation
Association: gene-drug perturbation associations by differential expression of gene following drug perturbation
Measurement: gene expression by RNA-seq

Neratinib (maleate) perturbation in NCI-H596 cell line (Tahoe Therapeutics)

Increased expression (100):
RPL19, AKAP12, PDE4D, VIM, COL6A3, MAGI2, AFF4, JMJD1C, FN1, APP, HSPD1, MYO10, GBE1, EIF1, MYO1E, EIF4G2, PGK1, GAPDH, NALF1, CDC42BPA, GNAS, ENO1, SCD, NF1, RPL23,
DCBLD2, PTK2, HIVEP3, RPL26, VMP1, HSP90AA1, IGF2BP2, PLCB1, BRIP1, PRRC2C, TRIO, MAP4K4, OXR1, LDHA, SRPK2, ANKRD11, FAT1, TOMM20, HNRNPA2B1, HSP90AB1, GOLGA4, SERPINE2, MCL1, WWTR1, TMSB10,
ERC1, RPS27A, DST, CTBP2, RORA, MON2, HSPH1, PRELID2, GNPDA1, KMT2C, ARPC1B, PUM2, ASPH, GRB10, AHNAK, KMT2E, CTNNA1, SOS1, ANKRD17, DSCAM, IGF2, HERC4, FER, PABPC1, AKAP13,
AGAP1, RPL37A, PITPNC1, GPC6, EEF2, CALM2, PRKG1, MAML2, DLG1, NFAT5, TPT1, RERE, BMPR2, ANXA2, GIGYF2, RAD51B, MT2A, RPS8, CD44, ARIH1, KLF7, B2M, P4HA1, LPP, TTC3

Decreased expression (100):
- ROBO2 (roundabout guidance receptor 2)
- LMO7 (LIM domain 7)
- CD55 (CD55 molecule (Cromer blood group))
- PDE10A (phosphodiesterase 10A)
- EHBP1 (EH domain binding protein 1)
- SNX9 (sorting nexin 9)
- PARD3 (par-3 family cell polarity regulator)
- SBF2 (SET binding factor 2)
- PSD3 (pleckstrin and Sec7 domain containing 3)
- SMG1 (SMG1 nonsense mediated mRNA decay associated PI3K related kinase)
- ASH1L (ASH1 like histone lysine methyltransferase)
- SEMA3A (semaphorin 3A)
- ALCAM (activated leukocyte cell adhesion molecule)
- NKD1 (NKD inhibitor of Wnt signaling pathway 1)
- POTEF (POTE ankyrin domain family member F)
- FNDC3A (fibronectin type III domain containing 3A)
- ARHGAP32 (Rho GTPase activating protein 32)
- RASA3 (RAS p21 protein activator 3)
- PHLDB2 (pleckstrin homology like domain family B member 2)
- HSPA5 (heat shock protein family A (Hsp70) member 5)
- MBNL1 (muscleblind like splicing regulator 1)
- EGFR (epidermal growth factor receptor)
- RPL37 (ribosomal protein L37)
- KHDRBS1 (KH RNA binding domain containing, signal transduction associated 1)
- CARD16 (caspase recruitment domain family member 16)
- ARID4B (AT-rich interaction domain 4B)
- RBPJ (recombination signal binding protein for immunoglobulin kappa J region)
- TBC1D22A (TBC1 domain family member 22A)
- HSP90B1 (heat shock protein 90 beta family member 1)
- GMDS (GDP-mannose 4,6-dehydratase)
- ERO1A (endoplasmic reticulum oxidoreductase 1 alpha)
- MACF1 (microtubule actin crosslinking factor 1)
- TENM3 (teneurin transmembrane protein 3)
- DOCK5 (dedicator of cytokinesis 5)
- STAG2 (STAG2 cohesin complex component)
- NPC1 (NPC intracellular cholesterol transporter 1)
- ZFAND3 (zinc finger AN1-type containing 3)
- RPLP2 (ribosomal protein lateral stalk subunit P2)
- COPA (coat protein complex I subunit alpha)
- SPAG9 (sperm associated antigen 9)
- ARFGEF2 (ARF guanine nucleotide exchange factor 2)
- FRMD4A (FERM domain containing 4A)
- PPP2R5C (protein phosphatase 2 regulatory subunit B'gamma)
- RPS16 (ribosomal protein S16)
- KDM4C (lysine demethylase 4C)
- KDM5B (lysine demethylase 5B)
- SPATA13 (spermatogenesis associated 13)
- KCNMA1 (potassium calcium-activated channel subfamily M alpha 1)
- IGFBP5 (insulin like growth factor binding protein 5)
- DNAJC5 (DnaJ heat shock protein family (Hsp40) member C5)
- RAB6A (RAB6A, member RAS oncogene family)
- ZNF292 (zinc finger protein 292)
- SRRM2 (serine/arginine repetitive matrix 2)
- PTMA (prothymosin alpha)
- NAP1L1 (nucleosome assembly protein 1 like 1)
- FAM13A (family with sequence similarity 13 member A)
- FMNL2 (formin like 2)
- PTPN1 (protein tyrosine phosphatase non-receptor type 1)
- SNTB1 (syntrophin beta 1)
- DPYD (dihydropyrimidine dehydrogenase)
- TAS2R14 (taste 2 receptor member 14)
- WWP2 (WW domain containing E3 ubiquitin protein ligase 2)
- ITGA6 (integrin subunit alpha 6)
- LAMB3 (laminin subunit beta 3)
- VCL (vinculin)
- RUNX1 (RUNX family transcription factor 1)
- ASAP1 (ArfGAP with SH3 domain, ankyrin repeat and PH domain 1)
- IGFBP3 (insulin like growth factor binding protein 3)
- ZSWIM6 (zinc finger SWIM-type containing 6)
- ITGB1 (integrin subunit beta 1)
- TCF7L2 (transcription factor 7 like 2)
- PPFIBP1 (PPFIB scaffold protein 1)
- NDRG1 (N-myc downstream regulated 1)
- AKAP9 (A-kinase anchoring protein 9)
- RAB10 (RAB10, member RAS oncogene family)
- MEF2A (myocyte enhancer factor 2A)
- MYOF (myoferlin)
- KAT6B (lysine acetyltransferase 6B)
- CPEB4 (cytoplasmic polyadenylation element binding protein 4)
- SND1 (staphylococcal nuclease and tudor domain containing 1)
- EGR1 (early growth response 1)
- OGA (O-GlcNAcase)
- PLEKHA5 (pleckstrin homology domain containing A5)
- RACK1 (receptor for activated C kinase 1)
- RPS6 (ribosomal protein S6)
- NFIA (nuclear factor I A)
- SMAD3 (SMAD family member 3)
- SLC38A2 (solute carrier family 38 member 2)
- CDK6 (cyclin dependent kinase 6)
- ZBTB20 (zinc finger and BTB domain containing 20)
- UBE2Z (ubiquitin conjugating enzyme E2 Z)
- NSMCE2 (NSE2 SUMO ligase component of SMC5/6 complex)
- S100A10 (S100 calcium binding protein A10)
- EZR (ezrin)
- MAP2K1 (mitogen-activated protein kinase kinase 1)
- RPL12 (ribosomal protein L12)
- ERC2 (ELKS/RAB6-interacting/CAST family member 2)
- PDLIM5 (PDZ and LIM domain 5)
- ATP2B1 (ATPase plasma membrane Ca2+ transporting 1)
- SMURF1 (SMAD specific E3 ubiquitin protein ligase 1)
